Trichloroacetic Acid-474 mg/kg in Corn Oil-Rat-Liver-1d
Rattus norvegicus, Enrichr library DrugMatrix

Set type: genes differentially expressed in rat or human cells and tissues after a compound
Resource: https://ntp.niehs.nih.gov/drugmatrix/

Up-regulated or higher (305):
A2m Acaa1b Acaa2 Acadl Acads Acadvl Acp3 Actl6a Adh4 Adora3 Adra2b Auh Amacr Amfr Amigo3 Anapc11 Anxa1 Apoc1 Apoe Araf Arf5 Arg1 Arl4a Arl6ip5 Asgr1
Asgr2 Atp5f1a Atp5mc1 Atp6v0b Atp6v1c1 Azgp1 Baat Babam2 Bckdhb Bola1 Bri3 Brk1 Bsg C18h18orf32 C1h11orf58 C1qa C2 C4bpa C5h1orf210 C5h1orf50 C9 Camk1 Cbr4 Cd302 Cdc50a
Cdo1 Cela1 Cfi Churc1 Ciao2a Cib2 Clns1a Cmbl Commd5 Cope Cops4 Cops9 Cox14 Cox7a2l Cox7b Cp Cpt1a Crb3 Cstb Ctsf Ctsl Cxcl1 Cxcl12 Cyp2a2 Cyp2e1
Cyp3a18 Cyp4f6 Cyp51 Cyp7a1 Dbil5 Decr1 Dgcr6 Dnajc15 Dnajc24 Dnajc3 Dnase1l3 Dnpep Dph3 Dus1l Dusp11 Echdc2 Eef1b2 Eif2s1 Eif5 Emc3 Enpp2 Ephx2 Erlin1 Exosc4 Fabp1
Fcgrt Fcna Fkbp11 Flna Ftcd Gc Gch1 Gchfr Gdf15 Glod5 Glrx3 Glyatl2 Gmfg Gnmt Gnpnat1 Grpel1 Gstp1 Gusb Hacl1 Hadhb Hao2 Herpud1 Hikeshi Hmga2 Hp
Hsd17b10 Hsd17b2 Hspa8 Il6r Ilk Inmt Isca1 Isca2 Isyna1 Itih4 Itm2c Jagn1 Khk Klf9 Lamtor2 Lcn2 Ldhd Lrrc42 Ltap1 Lypla1 Macrod1 Map2k5 Mat1a Mat2b Mcee
Mcrip2 Med21 Mfsd2a Mgmt Mmp14 Mrpl14 Mrpl16 Mrpl28 Mrpl32 Mrpl9 Mrps23 Mrps33 Mrps7 Msrb1 Mterf4 Mvk Napa Naxd Naxe Ndufa3 Ndufb11 Ndufb8 Ndufv2 Nedd8 Nit2
Nlgn2 Nme2 Npc2 Nr0b2 Ntmt1 Nubp1 Oas1k Olig1 Orm1 Park7 Paxx Pbld1 Pccb Pcolce Pdcd2 Pdcd6ip Pfdn1 Pfdn5 Pfkfb1 Pgcka1 Pitpnb Plekhf1 Pnpt1 Pc Pon1
Pop5 Popdc2 Ppa1 Ppie Ppp1ca Prdx4 Prodh2 Prph Psma6 Psmb10 Psmb3 Psmb4 Psmb7 Psmc2 Psmd13 Psme1 Puf60 Qprt Rab11a Rab17 Rab29 Ran Rarres2 Rbis Rbks
Rbp1 Rcl1 Retreg1 Rexo2 RGD1561181 Rhoc Rnf139 Rpl32 Rpl35a Rpl39 Rps10 Rps15 Rps17 Rps3a Rpsa S100a4 Sar1b Sdc2 Sdf2l1 Sdhb Sds Sec11c Selenof Selenoh Selenow
Serpina10 Serpina11 Serpina3m Serpina3n Sert1 Sertad1 Slc22a18 Slc22a7 Smad5 Smpdl3a Sod2 Sparc Stap2 Stat2 Suclg1 SULT1C1 Sult1e1 Tagln2 Tbca Tgoln2 Timm10 Timm10b Tm9sf2 Tmed7 Tmem14c
Tmem150a Tmem176a Tmem205 Tmem208 Tmem223 Tmem256 Tmem50a Tmt1a Tpd52l2 Tprg1l Trappc6a Tst Ttn Txn1 Txndc12 Tyrobp Ube2l6 Ugt2b15 Unc50 Uqcc2 Urah Urod Use1 Usp18 Usp3
Uxt Vps25 Washc3 Yipf1 Yrdc

Down-regulated or lower (295):
Ddx6, Rpl10a, Atp5mc3, Slc22a1, Comt, Plpp3, Bzw1, Adipor2, Rps8, Rnf130, Srsf5, Mtarc1, Tram1, RGD1565157, Znrf1, Dmgdh, Mif, Ccl6, Rad23b, Tubb5, Hrg, Sccpdh, Mpc1, Atp5pb, P4hb,
Rraga, Abcc6, Vtn, Aldh6a1, Dgat2, Wfdc2, Inpp5b, Katnbl1, Ghdc, Cyb5a, Rmnd5a, Otc, Tacr1, G0s2, Fasn, Tpt1, Dpys, Gjb1, Pecr, Perp, Fads1, Ephx1, Apoa5, Ppp1r3c, Gk,
Myh9, Cth, Nit1, Gstt3, Nsdhl, Kcna2, Gsta2, Zfp36l1, Rrp7a, Slc25a25, Rps11, Itih3, Notch2, Apoa2, Pxmp2, Spp2, Cxxc5, Pgrmc2, Eef2, Cept1, Pnp, Pgap6, Rida, Ca3, Nrep,
Pgk1, Dpyd, Tars1, Atp5f1d, Sc5d, Ibsp, Mrps5, Slc25a3, Cpq, Cycs, Psma4, Fah, Asic3, Psmd2, C3, Cavin3, Cyp2c22, Retsat, Nr1h4, Plbd2, Marchf6, Ppp2r1b, Pmvk, Rps19, Proc,
Ppif, Pck1, Mpnd, Dhtkd1, Rbm39, Lcat, Akap4, Cyp3a23-3a1, Vdac2, Ndufb5, Pttg1ip, Crot, Dynlt3, C1qbp, Psmc1, Fahd2a, Alb, Slc27a2, Bcap31, Pon2, Insyn1, Ivd, Slc37a4, Acsl1, Clk4,
Rpl23, Pgrmc1, Secisbp2l, Acly, Stard10, Cdc42, Fetub, Mdh2, Tuba1b, Acadm, Tubb4b, Srsf11, Akr1d1, Abcb11, Acss2, Mtch2, Pnrc1, Copb2, Agl, Pigr, Serpind1, Reep6, Hsbp1, Cyp2c11, Psma1,
Abi1, Pigl, Psmg1, Shfl, Slc16a1, Rpl6, Canx, Ccdc47, Rpl12, Csad, Pemt, Ugdh, Slc38a3, Kynu, Phb2, Nedd4, Cpb2, Msmo1, Akr1c14, Ak3, Hmgcs1, Timm23, Ninj1, Slc2a2, Mgst1,
Insig2, G6pc1, Npm1, Papss2, Plk2, Gspt1, Nfe2l2, Gstm1, Gsta3, Rps6, C4bpb, Clpx, Apoa1, Mrfap1, Osgin1, Selenop, Gdi2, Hspe1, Mal2, Ldhal1, Serpina3c, Rnf5, Srd5a1, Tent2, Pawr, Ei24,
Tcp1, LOC302085, Eif4a1, Aldh3a2, Tsc22d1, Acox1, Icam1, Cyp2c6, Arhgef19, Hsd17b6, Cd8b, Ctsc, Hmgn1, Tln2, Lamp2, Acta2, LOC120102456, Tm4sf4, Cd14, Adi1, Slc25a30, Sigmar1, Gda, Serpini2, Avpr1a,
Copa, Prdx1, Spcs3, Vps51, Etf1, Cideb, HSD3B, Hnrnpk, Rnase4, Sypl1, Glul, Wbp2, Pcbp1, Ebp, Col18a1, Cd74, Plg, Coa5, Anp32a, RT1-Da, Pdia3, Clp1, Ethe1, Adh1c, Gbe1,
Kank1, Sod1, Vamp4, Gars1, Ugp2, Abtb2, Apcs, Fth1, Me1, Smim14, Vegfa, Ubqln1, CES5, RGD1565889, Adtrp, Bkgd, LOC685548, Oaf, Tsku, Akr7a3, Gck, Pklr, Cebpa, Dio1, Esd,
Fabp7, Hadh, Cyp1a2, Cltc, Snx3, Rcbtb2, Xylb, Scp2, Hsd17b12, Tat, Abhd14b, Ldha, Acy1, Hal, Gamt, Aox1, LOC120101643, Atp5po, Shmt2
